Organism: Homo sapiens
Source: CM4AI KOLF21J CRISPRi Gene Perturbation Atlas, Harmonizome

Up-regulated genes (305):
HMX3, TXK, MEIKIN, NPIPA7, P2RX3, KCNK17, H3C14, ZFP30, H4C11, FZD9, SHBG, SFT2D3, RAB26, RBM44, HAPSTR2, ABCG8, SPATA31F1, ANXA9, C2orf78, UBE2QL1, RWDD2B, MLANA, SPMIP4, ARL13A, CLP1,
NRIP2, FMR1NB, ANKRD63, MCHR1, PGBD4, GLRA1, RADX, TINCR, ELOVL2, OLAH, CXCL1, SCD5, RASD1, ARHGAP15, GDPGP1, MASP2, TMEM102, MYLK4, MIP, CDH26, CCR9, ABCC11, ONECUT2, CCDC183, SERPINC1,
LANCL3, RDH16, CNKSR1, LBP, HSPA12B, RPS24, NUP188, BBOF1, GATA6, BEST1, METTL13, ILDR2, RASL10A, EGFL6, TLCD2, CFAP144, GPHA2, GJA9, TFAP2E, IL16, GYPE, LRP12, MSMP, VCX3B, UBALD1,
YPEL2, CRYBB2, POU4F1, KMT2A, FNBP1L, GMNC, ZNG1F, LY6G6D, NID1, NPIPB15, FAM156A, ECE2, CAMKK2, COX6B2, PIGO, SPATA32, DENND1C, PMM1, RPL7A, SLC12A5, OSGEP, OS9, CRTC1, SLC22A6, GARS1,
EEF1E1, STON2, KLK3, LPAR5, STK31, NR1I2, CCDC196, SPON2, MDGA2, PLN, CACNG2, KLC3, DNAJC21, ADAD2, VWA2, DMGDH, C9orf43, INHBE, MIA, DDX53, YOD1, TMEM81, ASNS, SCNN1B, COL9A2,
RPL27, CHRNA9, GYS2, RPS8, NR3C2, PLA2G4A, SPINK1, NYAP1, DGCR6, ARID5A, DUSP26, PPP2R2B, MBOAT4, SHC3, GPA33, SYPL2, BHLHA15, ELF4, CNTD1, ZNF750, CNIH2, FHIT, CRYBA4, SHISA3, LINGO3,
NOTCH2NLC, F2, SLC6A11, LIME1, EPC2, CUL7, CHAD, PTGER3, SFTPB, NDNF, ZNF519, WDR45, PALD1, B3GNT3, PKD2L2, RFPL2, FPR1, TNFRSF25, CEP20, ZNF181, KLHDC3, ZBTB42, TSKS, GPRC6A, LATS2,
OTX1, MUC4, FCSK, CCDC159, ATP13A1, TDRD10, TENM2, USHBP1, FOXC1, ANKFN1, EPPIN, MS4A12, EME2, YIF1A, KCNK10, CFAP53, CCDC33, GDA, C22orf15, MTHFD2, LSMEM1, CPM, VIT, MFF, SLC2A9,
DHH, HLA-DOB, PTRHD1, RPL13A, IQUB, TMC5, FBXO4, ACTL6B, CNTN5, MOG, CXCR6, RPS18, UBE2W, KCNJ15, SPATS2L, ACHE, BGN, SHE, DDX55, SPMIP9, HBZ, ASTE1, USP17L7, FAM229A, MEIOB,
GBP4, OPLAH, BEX5, GBP6, LOC124905976, SCRT2, GRHL2, SERPINF1, RPL10, TMEM229A, ITLN2, TCIRG1, FER, BAALC, TIGIT, TAPBPL, NDUFS4, NBPF26, SULT1A3, RP2, AGBL4, TXNDC8, LHX6, ERAP1, CASR,
TMEM89, INHBA, ARHGEF38, LRRC10B, C3orf49, SLC2A5, DYNC2I1, SCUBE2, RPS23, PHF6, PGBD1, C1orf87, TMC3, SPHK1, ZNF501, CCER2, ZBTB10, MYCT1, WFDC11, DCST1, BTNL9, LDHAL6A, PLSCR1, KCNK15, LRCH4,
CDHR2, HLA-DRB1, TRAM1L1, ZFP36, GLIPR1L1, SPDYE18, NMT1, H2BC11, YJEFN3, PAPSS2, ACTR2, CSNK2A3, NELL2, PLXND1, CHMP1A, EMP1, CXCR2, FOXQ1, CIMIP2C, CXCL6, APBB1IP, MZB1, FKBP5, C19orf73, ARFGAP2,
CSNK1A1L, JAKMIP1, RPL3L, PNMA8A, POFUT3

Silenced gene: ATP5PO
